fipexide-3176
Homo sapiens, Harmonizome dataset CMAP Signatures of Differentially Expressed Genes for Small Molecules

Set type: small molecule perturbation
Association: gene-small molecule associations by differential expression of gene following small molecule perturbation
Measurement: gene expression by microarray

Increased expression (97):
CFAP45 SYN2 ATP6V1B1 HEPH H3C3 CCDC28B SLC19A1 CYP2A6 CD70 MYO3A MDFI FGF9 AURKC MAP3K1 LINC02249 SIM2 HOXA10 EPB41 SERPINA1 NOVA2 UBE2B CSDC2 GREM2 EGF ATP1A3
RPL10 CCL22 RRH MGAT2 CD22 FYN PSD4 SLC5A5 STARD8 SP100 HPGD ENOX2 SOX15 SERPINB13 CDH6 EDNRB PLG ANO2 TTLL5 IGKV4-1 SRPK2 ASPN PLEKHS1 IQCC INO80D
CLDN11 LY86 RBBP4 PIP5K1B HSPA6 NPRL2 PDPR USP29 MYOZ2 DNAH7 SGK2 LUZP4 TGM2 ARID1A HAS2 TRDMT1 CCRL2 CYP2A7 AKAP8L DGKI MYOC CRHR2 KCNG1 SMC1A PPIL2
INSL5 DRC11 KIAA0040 SLC26A3 ZBP1 LILRB3 SIRPB1 HPCA NEURL1 SSTR5 SEZ6L HAMP FMO1 SPTBN2 ACSL4 KRT14 NEUROG1 DCBLD2 ZNF695 PAX7 DOK5 PDLIM5

Decreased expression (98):
IFI35, SPSB1, RAB32, STX1A, PPP4R3B, ARHGDIB, RNF121, SRGAP2, CYP2R1, RNF19B, RNF39, SLC26A6, PIK3R2, LYZ, UBXN6, GNL3LP1, KYAT1, ZNF350, MC1R, AKAP12, NUDT18, CWC25, ECSIT, KRT13, KDM8,
MBOAT2, METTL25B, ZNF696, CCNK, TKFC, LDHB, SLC46A3, SLC17A5, C6orf47, ANXA2P3, PLXNA3, TESC, TINF2, DEAF1, PADI2, SEMA4A, H2AC16, GALK1, CPTP, CHST10, RAD54L2, SOX3, AGPAT3, CTC1, SLC25A23,
GUSBP3, CENPO, CPSF7, COL4A5, ALOX5AP, SPINK4, LSM14B, USP27X, LIN7A, KIFAP3, SLC22A5, CAPRIN2, URGCP, FBXO31, HNRNPA3P1, TEAD3, SRGN, KIF13A, PSKH1, ZNF324, ZC3H3, TMUB2, HIRA, MPO, FLT4,
MAP7D1, FLRT3, TIMM50, SNAPC2, BAP1, OLFML3, MYL5, ALS2CL, ENO2, SPAG4, GBP2, SCGB2A2, ACSF2, KBTBD11, H1-5, UNC119, ITPKB, IKZF5, FOXRED2, DYSF, SLC35C1, MUC3A, NEAT1
